GSE104022 3 V 7 TAMOXIFEN MOUSE
Mus musculus, Enrichr library RummaGEO DrugPerturbations 2025

Study: GSE104022
Set type: genes differentially expressed after treatment with a drug or compound
Resource: https://rummageo.com/

Up-regulated or higher (1167):
Pgam5, Asf1b, Alyref, Otub2, Mrps2, Cdca8, Fa2h, Faah, Prpf38a, Has3, Trim62, Pafah2, Far1, Nrg1, Mid1ip1, Pes1, Pard6g, Rbp1, Grhl3, Psph, Dpp3, Bin3, Baz1a, Strip1, Rptn, Nod2,
Rims2, CYP4F22, Rnf185, Pif1, Nubp1, Eda2r, Il36rn, Btbd10, Hax1, Epha2, Pigf, Kif14, Tmem9b, Napa, Mief1, S100a9, Mms22l, Lpo, Asns, Serinc2, Mrpl35, Tnc, Arf6, Abcf3, Htr5a,
Ccnb2, Fam43b, Sack1h, Rhbdf2, Cnfn, Kif18b, Melk, Kcnip2, Rrs1, Lalba, Pdss1, Slc7a11, Ublcp1, Gtf2ird1, Rabepk, Crabp2, Ascc2, Mrpl22, Tuba8, Nfe2l3, Stam2, Garem1, Pbk, Psme1, Arhgap35,
Ndc80, Leprotl1, Efl1, Tfg, Atp6v0a4, Cenpf, Smim3, Rab8a, Zdhhc3, Socs1, Faf2, S1pr3, Slc5a9, Bdh1, Cdk8, Rassf10, Mapkap1, Slc7a5, Tra2b, Lrr1, Pank1, Ppp1ca, Ceacam19, Tpd52, Tnfrsf12a,
Tmem41b, Metap1, Cnot2, Ldhb, Cdc42se1, Pmpca, Slpi, Mitd1, Ano7, Acot9, Cenpe, Cdca5, Tubb2a, Urb2, Tgm3, Tlcd2, Sdr42e1, Ak2, Gad1, Ptpn2, Abce1, Tuba1c, Ptcd2, Nqo1, Gtf2e1,
Tor1aip2, Top2a, Snx11, Dnase1l3, Cdhr1, Psmc4, Bok, Ascc3, Mrpl46, Gale, Eif2d, Syce2, Pctp, Micos13, Plekha6, Gjb6, Kif2c, Adgrg7, Tnfsf4, Rgs12, Mtap, Psmd13, Eif2s1, Acot7, Slc25a5,
Rab38, Pmm1, Nbeal2, Tbc1d2, Ammecr1, Ttc34, Alg3, Zswim1, Cit, Traf4, Sh3bgrl2, Acad9, Mrps27, Vdac2, Pfdn4, Hmmr, Ermp1, Ivl, Psme4, Cdca2, Iffo2, Map3k9, Hdac3, Eva1a, Abca7,
Traf3, Naa25, Arih2, Itprip, Rmdn3, Racgap1, Bzw1, Ankk1, Olah, Elovl7, Prep, Sack1c, Rhod, Fhad1, Tmem248, Ehf, Dhrs7, Rnf40, Fgfbp3, Shld3, Il18, Acp7, Nars1, Tpx2, Higd1a,
Mapk13, Aqp3, Clstn3, Rnf4, CMTM2, Fosl1, Lrrc59, Pla2g4b, Aars1, Gars1, Pigq, Med10, Alg9, Tbrg4, Psrc1, Ovol1, Ube2l3, Nabp1, Rwdd4a, Kif24, Ticrr, Eif4enif1, Fam3d, Ccnb1, Sptssa,
Spint1, Rnf224, Eci2, Hdac1, Kif15, Btbd19, EIF2S3, Gpc1, Med8, Ccnf, Spryd7, Tom1l2, Plekhg1, Tmem51, Tmigd1, Prmt1, Txnl1, Ltv1, Utp18, Trex2, Med22, Naa10, Kcnc3, Jagn1, Slc22a15,
Hsd17b12, Nudt19, Noc4l, Smpdl3b, Kif22, Arl5a, Aebp2, Bhlhe40, Spocd1, Timm10, Mxd1, Galnt6, Slurp1, Soat1, Wdr43, Malt1, Mak16, ZNF7, Cdv3, Mybbp1a, Psmd2, Tars1, Spdl1, Rbp2, Eif4g2,
Impa1, Dusp7, Psmd4, Ero1a, Alg14, Vopp1, Cbr3, Wsb2, Sap18, Hsd17b2, Cops5, Ints7, Cdcp1, Ambp, Knstrn, Il1a, Klk5, Incenp, Cenpm, Atp6v1c2, Eif1ad, Psmc2, Kif26b, Tas1r3, Usp4,
Psma2, Cpa4, Klk7, Serpina9, Abhd6, Hprt1, Nubp2, Plekhg6, Pdap1, Ccne1, Eif4e, Fastkd5, Ncbp1, Pmepa1, Ctsl, Srebf2, Nek2, Prmt5, Cd24a, Blnk, Nup50, Hivep3, Kif6, Ncaph, Zmpste24,
Mlxipl, Zfp410, Zdhhc13, Rab27b, Mpdu1, Stam, Gjb2, Txn1, Xpo5, Aar2, Letm1, Bspry, Tmem269, Mrpl15, Lrrc28, Krt17, Rnh1, Swi5, Tatdn2, Slc16a1, Tmem50b, Foxred1, Golt1b, Slc20a1, Emc8,
Ndufa11, Rbx1, Myo18a, Atp11b, Hacd3, Tbrg1, Gspt1, Gtf3c6, Mrpl19, Ptp4a1, Ercc6l, Eif3b, Nolc1, Ckap2l, Trappc1, Emd, Gtse1, Prr5, Cs, Slc19a1, Grwd1, Tgm1, Pmaip1, Psmd12, Duox1,
Panx3, Myl7, Cers4, Klk11, Zkscan6, Tubg1, Cxcr2, Pttg1, Psmb7, Cdk1, Cdc34, Slc26a9, Cip2a, Slc4a11, Erg28, Nifk, Inava, Proser2, Nusap1, Ada, Atp13a4, Elovl3, Gltp, Kif20a, Eef1e1,
Slc1a1, Mapk11, Ippk, Fbxw11, Golga7, Tpd52l2, Pdk3, Hyou1, Aurka, Stx11, Ass1, Spire2, Stim2, Bdkrb1, Gfod1, Ppa1, Selenot, Hagh, Kri1, Tyms, Capn12, Snrpa1, Bcl3, Snrpg, Gskip,
Acp6, Rexo2, Txnrd3, Ctsd, Tedc1, Ctla4, Trim6, Cdc25c, Zfp750, Etv4, Thoc3, Eipr1, Tbl3, Cnot9, Akirin1, Rbbp6, Med24, Vstm5, Cks1b, Dusp4, Tmem19, Spx, Nras, Snrpc, Tmem139,
Klk9, Pum1, Arf1, Skic8, Mrpl20, Cish, Psmb2, Bub1, Utp20, Foxm1, Pla2g4e, Lsg1, Plin2, Lonp1, Ptk6, Abcf2, Tmprss4, Tomm40, Nuf2, Degs2, Gpx1, Supv3l1, Mrpl30, Shcbp1, Spc24,
Prpf31, Fcmr, Cyp51, Ndufb6, Slc35b1, Stx6, Ddias, Porcn, Eif2b2, Pop1, Ppp2r2a, Il17c, Dph6, Rars2, Tmed2, Ubl4a, Map3k7, Ckap2, Uck2, Smc2, Ncapd2, Prss22, Coq3, Elac2, Postn,
Krt1, Pkp3, Dnmt3l, Usp14, Trpv3, Arln, Rraga, Pcdh1, Myo5b, Irgq, Slc27a4, Psmb4, Tnfrsf10b, Pde12, Sec13, Epn3, Elovl4, Ssr2, Gabpb1, Cstb, Hars1, Dda1, Nsf, Igf2bp2, Uroc1,
Tbc1d20, Cds1, Shb, Jchain, Trub2, Atp4a, Mrpl51, Lck, Depdc1a, Dgat1, Ptpn12, Atg2b, Slc16a13, Psmb3, Ccdc137, Trip13, Asprv1, Sgo1, Mars1, Spc25, Fxyd4, Cct3, Sprr1b, Slc25a17, Krt14,
Thumpd3, Snn, Tac4, Tle6, Mvd, Sec23b, Mall, CKMT1B, Tekt5, Ubap1, Farsb, Mcm10, Sack1g, Tmem79, Glrx, Rad23b, Psmb1, Gjb4, Desi1, Mgst1, Mrpl36, Heatr1, Cks2, Rangap1, S100a8,
Gpr15lg, Rdh12, Cd274, Dio2, Nmd3, Tomm22, Acox1, Bcl2l13, Mastl, Hip1r, Mab21l3, Eef1g, Chga, Ripk2, Msmo1, Krt16, Cstf3, Agrp, Jmjd4, Neil3, Coq8b, Abcb8, Ptpn5, Il18bp, Sec14l2,
Kcnab3, Cox7a2, Ap3m1, Bub3, Dusp18, St14, Stoml2, Timeless, Kctd11, Hnrnpab, Pa2g4, Slc35f2, Nkpd1, Dglucy, Slc66a2, Sqle, Slirp, Nmu, Mthfd2, Ttc22, Cripto, Dcbld1, Atf4, Srms, Cd44,
Hrob, Clspn, Nudcd2, Gorasp2, Smox, Mcm3, Shf, Slc39a11, Nif3l1, Cenpn, Uba1, Krt19, Ptges, Klk13, H2az1, Mlkl, Ide, Ftsj3, Isg20l2, Rad18, Usp5, Kntc1, Pno1, Ddx3x, Aqp5,
CIST1, Ap1s1, Cep55, Ap1m2, Nherf1, Epgn, Pex19, Troap, Mtus1, Pinlyp, Gng12, Tlcd4, Sox7, Ccnb1ip1, Ints11, Gjb3, Baz2a, Clcf1, Il36b, Ube2a, Macc1, Serbp1, Ppard, Glrx3, Nmt1,
Myd88, Stn1, Cdc20, Cd19, Cox7b, Tomm6, Lgals7, Zswim4, Glyr1, Krt6a, Tacc3, Pgam1, Ywhae, Lpcat3, Socs5, Fbn2, Map2k4, Mad2l1, Spats2, Tmem40, Psmd11, Mapk6, Sdcbp2, Gtf2f1, Marchf5,
Ado, Ormdl2, Bysl, Chi3l1, Slc7a1, Srxn1, Adrm1, Naaladl1, Mki67, Lypd3, ZNF280B, Birc5, Wdr46, Pld2, Abcf1, Ubqln4, E2f7, Haus7, Thop1, Ddx31, Psma6, Hmbs, Nrbf2, Rprd1b, Igsf9,
Rabl3, Rab5if, Naa20, Nfkbiz, Mtx2, Usp39, Ca13, Tex264, Hopx, Cdk2ap1, Slc35a4, Atg9b, Psat1, KIF4A, Nup62, Guca2b, Atp6v1e1, Prok2, Otub1, Actl6a, Dbnl, Ikbke, Calml3, Phlda2, Tmem11,
Copz1, Plau, Pinx1, Ect2, Eif4a1, Psmd14, Kpna2, Hspa14, Fabp5, Epcam, G6pdx, Ffar4, Dnajc11, Strap, Mgll, Ldlr, Golga1, Emc3, Hnrnpa3, Cnih4, Chd1, Dlgap5, Zfp326, Ythdf2, Psmc5,
Cxadr, Plaa, Smurf1, Dnmt1, Ube2i, Wdr74, Upf1, Cdkn3, Brwd3, Ddx56, Mrpl41, Slc11a2, Elavl1, Sars1, Stat3, Traip, Tpm4, Polr1e, Gls2, Cnot12, Actr1a, Tacr3, Jup, Cptp, Epop,
Eme1, Sptlc1, Bcl2l15, Ddi2, Flg, Senp1, Zc3h12a, Psme3, Smpdl3a, Sae1, Otud7a, Abhd12b, Gba1, Ubqln1, Aaas, Riox2, Aggf1, Atp6v1a, Hsdl2, Slc5a8, Cdca3, Ephb2, Tcf23, Thoc6, Cars1,
Actr3, Igsf3, Ppif, Sult4a1, Noc3l, Selenos, Pomp, Pclaf, Tmem63b, Dck, Lyset, Snu13, Nsg2, Slc35e1, Elob, Tbcd, Syt8, Faxdc2, Fntb, Ccna2, Mdfi, Tmem167, Tmem128, Arc, Rrm1,
Fam110a, Sbno2, Rars1, Kbtbd4, Ssr4, Dera, Anln, Stk4, Pgd, Kars1, Mrpl14, Dusp9, Ubxn4, Cbr1, Mtx1, Pnpla5, Ints13, Nkrf, Parpbp, Nup35, Dnajc2, Rdh11, Nkx2-9, Eif6, Csnk2b,
Mix23, Slc25a13, Cast, Padi1, Spryd4, Ykt6, Pmm2, Sf3b3, Kif11, Tnfaip1, Ppp2ca, Rlim, Mcts2, S100a16, Tmprss11d, Eif5a, Awat1, Kdm1a, Ralbp1, Psmb5, Mta3, Ca12, Cdsn, Spag5, Lamtor2,
Nsfl1c, Fam162a, Skil, Blmh, Slc5a1, Kdm2a, Nop9, Mrps18b, Ebp, Kansl2, Ndufab1, Hmgcr, Fam131c, Slc22a23, Nudt5, Kpnb1, Ube2m, Psma1, Atp12a, Itpa, Eif2b4, Kdm5c, Ptrh1, Ston2, Tmem97,
Mmp8, Frrs1, Kti12, Tjp2, Ddx21, Mrps22, Lrrc1, Ripk3, Psma4, Zdhhc5, Maoa, Psma7, Cemip, Krt6b, Nop56, Srm, Tomm5, Coq4, Slc28a3, Aspm, Tagln2, Plk3, Ssrp1, Htatip2, Cidea,
Prelid3b, Gck, Banf1, Mapk1ip1l, Nectin2, Mims2, Sipa1l1, Lsm4, Uchl3, Tmem165, Fgfbp1, Osmr, Mien1, Nsun2, Far2, Alas1, Aldh1a3, Cpox, Rbm15b, Sdc1, Eif2b5, Plpp6, Gmppb, Il1rn, Tamm41,
Lzts1, Ddx39a, Rsl1d1, Mybl2, Agpat3, Pfkfb4, H3-3B, Syvn1, E2f4, Atox1, Bbln, Arl8b, Fem1b, Avpi1, Mrpl37, Fabp7, Rabggta, Elovl6, Dhrs1, Tubb3, Cdk17, Atp2a2, Smarca4, Smpd1, Sigmar1,
Plcd1, Pitpnm3, Ampd2, Ino80c, Dnaaf5, Mal2, Scrib, Rgs8, Ndufa1, Ccdc86, Vcpkmt, Scnn1a, Hnrnpf, Slc34a2, Golga2, Pprc1, Rab1a, Hilpda, Ube2c, Pik3r3, Idi1, Ankle1, Prdx1, Gtf2f2, Nploc4,
Rasal1, Bnc1, Psme2, Psmd3, Emc4, Bop1, Rcc1, Cyb5b, Nop2, Eftud2, Lat, Idh1, Tgm5, Yars1, Arpp19, Ncapg, Hbegf, Nxt1, Trim59, Htr1b, Lipg, Myo19, Smim13, Rab2a, Pnpla1,
Scap, Snrnp40, Tomm70a, Hspa4l, Stom, Cdca4, Dhcr24, Ephx3, Depdc1b, Mrpl55, Ska1, Fam98a, Gnl3, Slc39a2, Srd5a1, Chmp1b, Mpzl2, Rps6kb2, Cldnd1, Bicd2, Vps53, Ube2n, Psd4, Pla2g2f, Tk1,
Lcor, Dbf4, Pdzd11, Dad1, Mcm5, Shoc1, Timm8a1, Rrp12, Kif23, Atp6v1h, Lcn2, Psors1c2, Jpt2, Llgl1, Ufm1, Bub1b, Rcor1, Ercc3, Nol6, Naa38, Them5, Nppb, Sult2b1, Mvk, Rab11a,
Abcb6, Lap3, Psmd6, Abitram, Map6, Mfsd2a, Endod1, Def8, Tprg1, Degs1, Spcs1, Traf3ip2, Gatad2a, Cldn4, Zwilch, Casp14, Grpel2, Rrn3, Nup93, Usp10, Polr1a, Btg3, Ywhaz, Ube2j2, Il36g,
Endou, Ier3, Grpel1, Kmt5a, Rad51, Reep6, Gapdhs, Psmb6, Plk1, Kbtbd8, Prr11, Rhof, Pdcd6ip, Eaf1, Tfdp1, Gart, Hnrnph2, Nhp2, Twf1, Txndc17, Rpl7l1, Gsg1l, Psmc3, Lss, Nsdhl,
Epha4, Fhl2, Aadac, Utp4, Ubap2, Riox1, Mocos, Robo3, Nectin1, Gpx2, Mtf1, Brix1, Clic1, Rundc3a, Klk8, Psma5

Down-regulated or lower (1040):
Aagab, Aamdc, Abat, Abca5, Abcc5, Abcc9, Abhd14b, Abhd8, Ablim3, Abtb1, Acad10, Ache, Ackr2, Ackr4, Acp4, Acr, Acrbp, Acss3, Acta2, Actr3b, Actr8, Acvr2b, Adam33, Adamts14, Adamts5,
Adamtsl1, Adamtsl4, Adarb1, Adck2, Adcy1, Adcy6, Adcyap1r1, Adgrg2, Adgrv1, Adora3, Adprm, Adra1b, Adra1d, Adra2c, Adrb2, Aff1, Aga, Agfg2, Ago1, Ago4, Agpat5, Ahnak, Ajap1, Akap7, Akap8l,
Aldh7a1, Amacr, Amt, Angel1, Ankra2, Ankrd12, Ankrd23, Ankrd29, Ankrd44, Ankzf1, Anp32a, Anxa11, Aox1, Ap4m1, Apbb1, Apbb3, Apod, Apof, Appl2, Araf, Arap3, Arhgap12, Arhgap20, Arhgap10, Arhgap33,
Arhgap42, Arhgef25, Arhgef26, Arhgef28, Arid5b, Arl4a, Arl4c, Arl4d, Armc2, Arnt, Arrdc3, Arsa, Arvcf, Asap2, Asb1, Ascl2, Asic1, Aspn, Ate1, Atg14, Atp6v1g3, Atrnl1, AW554918, B3gat1, B4galt4,
Bach2, Baiap2l2, Bambi, Baz2b, Bbc3, Bbs2, Bcl2l1, Bcl6, Bhlha9, Bicral, Bmf, Bmp4, Brat1, Btbd8, Btnl9, Btrc, C1ql3, Cacna1e, Calcoco1, Calcrl, Camk2n1, Capn9, Caprin2, Carf, Cavin3,
Cblb, Cbs, Cbx6, Cbx7, Ccdc126, Ccdc149, Ccdc191, Ccdc27, Ccdc28b, Ccdc50, Ccdc80, Ccdc82, Ccm2l, Ccni, Ccnt2, Cd244a, Cd46, Cd7, Cd82, Cd99l2, Cdc42bpa, Cdh2, Cdk19, Cdkn1b, Cdkn1c,
Cds2, Celf2, Cep112, Cep250, Cfap68, Cfap74, Cfap97, Cgnl1, Cgrrf1, Chd5, Chic1, Chrd, Chrm4, Chrnb4, Chst3, Cimip2b, Cirsr, Cited2, Cited4, Ciz1, Clasp2, Cldn23, Cldn3, Cldn5, Clec3b,
Clk1, Clk4, Cln6, Cmc4, Cmklr2, Cnn1, Cnnm3, Cntfr, Col16a1, Col20a1, Col4a5, Col4a6, Cpeb3, Cplane1, Cpxm2, Crebl2, Crebrf, Cry2, Csad, Csgalnact2, Csrnp2, Cstf2t, Ctdsp2, Ctsf, Ctso,
Cubn, Cuedc1, Cwf19l2, Cyb5r1, Cyp20a1, CYP2F1, Cyp4b1, Cyp4v3, Cys1, D630045J12Rik, Dact1, Dapl1, Dcaf8, Dcp1b, Ddhd2, Ddit4, Ddr2, Ddx17, Ddx6, Deptor, Dgkb, Dguok, Dhdh, Dhx57, Dip2c,
Dlk2, Dll4, Dmpk, Dmrta1, Dnah3, Dnajb14, Dnajc28, Dnm3, Dnmbp, Dpt, Dpyd, Dqx1, Dst, Dstyk, Dync2h1, Dync2i1, Dyrk1b, Dzank1, Dzip1, E4f1, Ebf2, Ecm2, Eda, Eef2k, Eeig2,
Efhc1, Egfl7, Egfr, Ehbp1, Ehmt1, Eid1, Eif3f, Eif4b, Elac1, Emid1, Eml1, Eml3, Emx2, Endov, Enpp4, Enpp5, Entpd2, Entrep1, Epc1, Esam, Evc, Exd2, Exog, Extl2, Eya4,
Ezh1, Fabp2, Fam117a, Fam120b, Fam120c, Fam124b, Fam131a, Fam13a, Fam161a, Fam163a, Fam174a, Fam180a, Fam181b, Fam184a, Fam193b, Fam76a, Fancf, Fastkd1, Fat4, Fbxl12, Fbxl16, Fbxl20, Fbxo21, Fbxo3, Fbxo31,
Fbxo32, Fgd5, Fgf14, Fgfr2, Fhip1b, Fhl5, Fign, Fkbp9, Fmn2, Fmo1, Fmo2, Fmo5, Fn3k, Fn3krp, Fnbp1, Fndc4, Fnip1, Foxn3, Foxo1, Foxo4, Frem2, Frs3, Fstl3, Fth1, Fut8,
Gabbr1, Galnt15, Gga2, Ghrl, Gigyf1, Gjc2, Gkap1, Gldc, Gls, Glt8d2, Glul, Gnao1, Gnaq, Gnas, Gnb5, Gng7, Golgb1, Gpc6, Gpd1l, Gpha2, Gpr17, Gpr27, Gprasp1, Gprasp2, Gria4,
Grik5, Grin2d, Gsn, Gtpbp3, Gtpbp8, Gucy1a1, Guf1, Habp4, Hacl2, Hcn2, Hdac10, Hdac6, Hdgfl3, Hectd3, Helz, Heph, Herpud1, Hhipl2, Hic2, Hmgcs2, Hook3, Hoxc9, Hoxd11, Hoxd4, Hoxd9,
Hpx, Hrct1, Hs3st6, Hscb, Hsd17b14, Hsd3b7, Hsdl1, Hspa12a, Hspa12b, Hspb1, Htra2, Ice1, Ifngr1, Ift172, Ift80, Ift81, Ift88, Igf1r, Igfbp6, Igip, Igsf21, Il1r2, Il20ra, Il31ra, Il6ra,
Il6st, Ildr2, Inmt, Inpp1, Insr, Insyn1, Ints6l, Invs, Ip6k1, Ip6k2, Iqcb1, Irak1bp1, Irf2bpl, Irs1, Irs2, Ism1, Itga8, Itgbl1, Itm2b, Itpr1, Izumo4, Jade1, Jade2, Jam2, Jam3,
Jcad, Jmjd1c, Kansl1l, Katnal1, Kazald1, Kbtbd2, Kbtbd7, Kcna1, Kcna5, Kcna6, Kcnab1, Kcnb2, Kcnf1, Kcng1, Kcng2, Kcnh2, Kcnj16, Kcnj8, Kcnt2, Kctd12, Kctd2, Kel, Khnyn, KIAA0408, Kif13a,
Kif27, Kif3c, Kifap3, Kifc2, Kiz, Klf11, Klf15, Klf6, Klf9, Klhdc2, Klhl14, Klhl21, Klhl24, Klhl33, Mafa, Kmt2a, Kmt2c, Kmt5b, Kplce, Krt39, Krt77, L3hypdh, Lama1, Ldaf1, Ldb2,
Leng8, Lepr, Letm2, Lgals4, Lgi4, Lhcgr, Limd1, Lims2, Lix1, Lman2l, Lmbr1l, Lmntd1, Lnpep, LOC728743, Lonrf2, Loricrin, Lrrc45, Lrrc61, Lrrcc1, Lsm11, Ltbp4, Lypd2, Lyplal1, Lyrm9, Lzts2,
Lzts3, Mad2l2, Mamdc4, Maml2, Maob, Map10, Map1lc3a, Map3k1, Map7d2, Mapk9, Marf1, Matcap2, Matr3, Mbtps1, Mcoln1, Mcu, Mdc1, Mdm4, Mef2a, Mertk, Mesp2, Mettl17, Mga, Mib2, Micu1,
Mitf, Mks1, Mlh3, Mmel1, Mmp17, Mmp27, Mn1, Mnmip1, Mnt, Mosmo, Mpdz, Mpp3, Mpst, Mrtfb, Msantd2, Mtch1, Mtr, Mturn, Mtx3, Mxd4, Mycl, Myh11, Myl4, Myl9, Mylk,
Mypop, Myrip, Mysm1, N4bp2, N4bp2l1, Nadk2, Nap1l5, Nbea, Nbeal1, Ncam2, Ncoa5, Ndn, Nectin3, Nedd4, Nedd4l, Nfia, Nfix, Nhlrc2, Nicn1, Nipbl, Nlrp1a, Nova1, Nova2, Nox4, Npr2,
Nptx1, Nr1d2, Nr2c1, Nr2c2, Nr3c2, Nrep, Nrn1, Nrxn2, Nsmaf, Nt5c1b, Nt5e, Nthl1, Ntm, Nudt13, Nupr2, Nxph3, Nyap1, Nynrin, Ogfrl1, Ogn, Osbpl6, Osr2, Otud1, P2rx2, P3h4,
P4htm, Padi2, Palm, Pank4, Pappa, Paqr3, Paqr5, Paqr7, Pard3b, Pate1, Pcbp4, Pcdh10, Pcdh20, Pcdhb15, Pcdhgb4, Pcf11, Pck2, Pcmtd1, Pcmtd2, Pcolce2, Pdcd4, Pde1a, Pde3b, Pde4c, Pde6d,
Pds5b, Pdzd7, Pear1, Peli2, Peli3, Pepd, Per2, Per3, Pex6, Pfkfb2, Pgap4, Pgm2l1, Pgm5, Phactr2, Phax, Phc3, Phldb1, Pi16, Pibf1, Pierce2, Pigv, Pik3ca, Pik3ip1, Pik3r1, Pink1,
Pkd2l2, Pak1, Plcb4, Plce1, Plcl1, Plekha5, Plin3, Pln, Plpp3, Pls1, Plscr4, Pnisr, Pnkd, Pnrc1, Podn, Podxl2, Pofut1, Pogz, Polg2, Poli, Polr3gl, Pou6f1, Ppara, Ppfia4, Ppil6,
Ppm1e, Ppp1r12a, Ppp1r13b, Ppp1r3f, Ppp1r9a, Ppp3cc, Prdm16, Prdm8, Prdx5, Prickle1, Prima1, Primpol, Prkag2, Prkag3, Prkcb, Pkd1, Pkd2, Prkg2, Prkra, Prodh, Prpf40b, Prr12, Prrg3, Prrt1, Prss23,
Prss36, Prxl2c, Ptbp2, Ptgdr, Ptgfr, Ptms, Ptpdc1, Ptprd, Ptprm, Pts, Pvalb, Pmp22, Pygo1, R3hdm2, Rab11fip2, Rab11fip4, Rab3a, Rab8b, Rabac1, Rad52, Ramp1, Rapgef2, Rarres2, Rasgrp2, Rasip1,
Rassf8, Rbfox3, Rbms2, Rcan2, Rcbtb1, Rdx, Reck, Rere, Rev3l, Rfx3, Rgmb, Rgs17, Rgs2, Rgs22, Rgs7bp, Rictor, Rnf103, Rnf167, Rnf2, Robo4, Rp9, Rrm2b, Rsbn1l, Rsf1, Rspo1,
Rsrp1, Rtn4r, Rusc2, Rxrb, Ryr2, Sarm1, Sash1, Scai, Scara5, Sccpdh, Scml2, Scn7a, Selenoo, Sema3b, Sema3c, Sema3d, Sema3e, Sema6c, Senp7, Sepsecs, SERF1B, SERHL2, Serpina12, Serpinb13, Serpinc1,
Sesn1, Setd7, Sfi1, Sfrp1, Sfxn4, Sgce, Sgms1, Sgsm2, Sh2b2, Shox2, Shpk, Sik1, Sirt3, Six5, Skida1, Slc12a5, Slc12a6, Slc15a2, Slc15a5, Slc16a10, Slc18b1, Slc22a4, Slc22a5, Slc24a3, Slc25a19,
Slc25a30, Slc27a2, Slc29a1, Slc35e3, Slc39a3, Slc43a1, Slc44a4, Slc49a4, Slc4a3, Slc4a4, Slc4a8, Slc6a19, Slc6a2, Slc6a4, Slc7a2, Slc7a6, Slc9a3, Slf2, Smarca1, Smarca2, Smarcd3, Smg6, Smim1, Smim14, Smim18,
Smim24, Smim38, Snx21, Sod1, Sorcs3, Sord, Sox17, Sox30, Spaar, Sparcl1, Spart, Spata1, Specc1l, Spice1, Spns3, Spock2, Spry2, Spsb2, Sptbn1, Sqor, Srek1, Srgap2, Srpx, Srrm4, Sstr4,
St6galnac2, Stag3, Stard13, Stat5b, Stk10, Stmn2, Stoml1, Ston1, Stxbp6, Sun2, Suox, Surf1, Sv2b, Syde1, Syde2, Syne1, Taf8, Tagln, Tal1, Tasor, Tbc1d16, Tbc1d17, Tbc1d24, Tbc1d32, Tbx15,
Tbx2, Tceanc2, Tcf7l2, Tecpr1, Tef, Terf2, Tesc, Tfap4, Tfcp2, Tfdp2, Tfeb, Tgfb3, Tgfbr3, Thap3, Thnsl2, Thra, Thsd4, Thsd7a, Timp3, Tinagl1, Tjap1, Tll1, Tmbim1, Tmc3, Tmco6,
Tmem117, Tmem14a, Tmem198, Tmem200b, Tmem220, Tmem231, Tmem240, Tmem35a, Tmem47, Tmem50a, Tmem59, Tmem64, Tmem87b, Tmie, Tmtc1, Tmtc2, Tmub1, Tnrc6a, Tnrc6c, Tns2, Tprg1l, Trh, Trim2, Trim24, Trim44,
Trip10, Trit1, Trp53i13, Trpc1, Trpc4, Trpm7, Trpt1, Tsc1, Tsc22d1, Tsc22d3, Tsc22d4, Tsga10, Tspyl2, Tspyl4, Tspyl5, Ttbk2, Ttc14, Ttc28, Ttc3, Ttc33, Ttc5, Ttc9, Tusc1, Twist1, Txndc16,
Txnip, Ube2q2, Ubl3, Ubr1, Ubxn2b, Uchl1, Ufsp1, Uimc1, Upk3b, Upp2, Usf2, Ushbp1, Usp48, Utrn, Vamp1, Vamp2, Vapb, Vegfb, Vegfc, Vezf1, Vipr1, Vit, Vkorc1, Vps51, Vsig2,
Wdr45, Wdr93, Wdr97, Wee1, Wnk2, Wnt2b, Wwc2, Xkr4, Xpc, Ypel1, Ypel2, Zbtb10, Zbtb14, Zbtb20, Zbtb24, Zbtb37, Zbtb4, Zcwpw1, Zdhhc1, Zdhhc17, Zer1, Zfand6, Zfhx4, Zfp12, Zfp2,
Zfp219, Zfp281, Zfp316, Zfp318, Zfp37, Zfp512, Zfp518a, Zfp536, Zfp57, Zfp579, Zfp629, Zfp638, Zfp652, Zfp697, Zfp704, Zfp740, Zfp768, Zfp775, Zfp784, Zfp787, Zfp865, Zfr2, Zhx1, Zhx2, Zhx3,
Zic3, Zic4, Zkscan4, Zkscan8, Zmat1, Zmym4, Zmym6, ZNF3, ZNF317, ZNF395, ZNF606, ZNF839, Zscan12, Zscan26, Zswim9
